# CPC016 MCF7 24H-mdl 72222-10.0

Organism: Homo sapiens
Source: Enrichr library LINCS L1000 Chem Pert
Set type: genes differentially expressed after treatment with a drug or compound
Resource: https://clue.io/

Up-regulated or higher (28):
GLRX CLEC1B NALF2 CLCNKB UGGT1 GH1 CA4 TSPAN3 DNAL4 ARHGAP28 ISYNA1 DSG2 NAXD HDAC6 CMKLR1 CA12 OLFML1 MFNG CACYBP PLEKHH3 GMNN DPM2 ASB4 CCL5 OR7C1
ALDOA AKR1C3 ALDH9A1

Down-regulated or lower (19):
AAK1, ADRB3, AGL, CCT8, CEP135, COL11A2, CRYGC, DDB1, DNTTIP2, FHL1, HSPG2, HSPH1, MAP4K5, NFIB, NPAS1, NRSN2, NRTN, TBC1D1, UBE3B
